# Genes Down-Regulated In Expression In 4 Wk WT Mice Vs 4 Wk HSALR Myotonic Dystrophy Mice GSE60487

Organism: Homo sapiens
Source: Enrichr library HDSigDB Human 2021
Set type: gene signatures collected for Huntington's disease research
Resource: https://www.hdinhd.org/

Genes (199):
ACOT9, ACTN2, ANKRD1, ANKRD55, ANXA2, ANXA2P2, APLN, AQP11, ARAP1, ATP1B4, AZIN1, BGN, C1QTNF3, C1QTNF5, CAMK1D, CAMK2D, CAST, CCL2, CCND1, CCNDBP1, CD44, CD81, CD93, CDH5, CEP41,
CHIA, CHRNA9, CHRNG, CNTNAP2, COL14A1, COL18A1, COL3A1, COL6A6, COPG2, CPEB2, CPNE2, CRAT, CRIP2, CRIP3, CSRP3, CTXN3, CYB5R3, CYP51A1, DDAH1, DDIT4L, DGCR2, DHCR24, DOK5, DUSP29, ECM1,
EDA2R, EMP1, EMP3, ENKUR, EXOSC8, FABP5, FABP5P3, FBLN7, FHL1, FLI1, FLNA, FLNC, FMNL3, FSCN1, FXR1, GATAD1, GET4, GPRC5A, GRB14, HIVEP2, HMCN2, HMGCL, HMGN3, HSF2, HSPB1,
HSPB3, HSPB7, HSPB8, HSPG2, HVCN1, IFT122, IGF2, IQCJ-SCHIP1, KBTBD12, KCNN3, KIAA1217, KLHDC1, KLHL23, KLHL41, KREMEN1, KRT18, KRT222, LDLR, LHX2, LMCD1, LMNA, LNPK, LRP2BP, LRRC15, LYPD6,
MACF1, MAGED2, MANF, MAP3K7CL, MAP7D1, MAPKAPK5, MEG8, MEOX2, METTL15, METTL15P1, METTL21C, MFRP, MGAM, MORC4, MPZL3, MT-TD, MUSTN1, MXRA7, MYH1, MYH3, MYH8, MYMK, NAB2, NENF, NES,
NEU2, NFATC2, NPNT, NREP, NRXN3, NXN, OLFML2B, PABIR2, PAX7, PCBD1, PGM5, PLEKHO1, PNRC2, POPDC1, POPDC3, PRND, PRUNE2, PTX3, QRICH1, QRSL1, RHOC, RPS23, RRAD, RUNX1, S100A4,
SACS, SAMD14, SBK2, SCD, SCG3, SCHIP1, SCTR, SCX, SEMA5B, SERPINB1, SERPINB6, SH3BGRL3, SHISA4, SLC47A1, SLC47A2, SLN, SMPX, SMTNL1, SNHG9, SOX11, SPC25, TAGLN2, TAL2, TCEAL3, TCEAL5,
TCEAL7, TEAD4, TMEM185A, TMOD2, TNFSF13, TOB1, TPM2, TPPP, TPPP3, TRAF3, TRERF1, TSPAN13, TUBB2A, TUBB2B, TUBB6, UCHL1, VCAN, XIRP1, YIPF2, YWHAZ, ZCCHC14, ZDBF2, ZEB2, ZNF385B

Study: GSE60487
